Set: AMG-900
Species: Homo sapiens
Database: Enrichr library LINCS L1000 Chem Pert Consensus Sigs
Set type: genes differentially expressed after treatment with a drug or compound
Resource: https://maayanlab.cloud/sigcom-lincs/#/Download

Up-regulated or higher (245):
PEG10, ANXA3, KLRB1, CYP1A1, PLAUR, DDIT4, PLAC8, FRMD4A, FN1, ARHGEF3, POSTN, ACAA2, MMD, NELL2, MT1H, GNE, DGKA, MAGEA1, AOC3, CXCL1, KYNU, EIF5B, PHYH, RPS27L, UCP2,
LPXN, SFRP1, IFITM1, TGFA, BIRC3, DSTN, PTGER4, ID1, TCIM, ZNF185, ARHGAP6, OLFM4, TIMM17B, HK2, FGFR1, MAGEA3, CCN1, BCL2A1, GPX3, RARRES2, TOB1, PLK2, TJP3, FAM13A, ARHGDIB,
HSD11B2, TFPI2, SAMSN1, CAMK2N1, DHRS2, TUBB6, KRT18, F2RL1, TMEM135, SLC19A2, LIMA1, HILPDA, CDS2, CAV1, LYZ, CFI, CD74, TSPAN12, ZMAT3, GNAS, GM2A, LIPG, SLC2A3, EFEMP1, CD40,
PLAT, HMG20B, CHD7, DEFB1, FSTL1, PCK1, RGS10, RHOB, IGFBP3, IL6ST, AKAP12, TFF1, GABRE, CFD, GALNT6, CCL20, FOXF1, MGLL, NR4A2, TGM2, PANK2, ISG15, MT1X, SRGN, CTSB,
TFF3, ORMDL2, PCK2, NETO2, MT1G, DLD, GLIPR1, F3, ACKR3, CXCL8, CXCL2, AMOTL2, IFI27, LAMA5, LAMA3, PXDC1, MT1F, CDCA4, REG1A, PI3, ROBO1, SLC24A3, GALC, LGALS3BP, FBLN1,
PLA2G2A, AXL, IL1B, BST2, AREG, CXCL14, MAL, DDB2, SESN1, TNFRSF10B, PCNA, MX1, LY96, SLC35A2, CTSC, GPRC5A, MICALL1, PCGF2, MAGEA4, EPHB2, C2CD2, LSM7, PDE8A, EVI2A, ACTA2,
CYFIP2, RFK, CDKN1A, ID3, OLFML3, ICOS, IFIT1, JPT1, TIMM8B, TGIF1, ABCA1, CD3D, TXNDC9, TEX10, ACAA1, CDH1, MXI1, EPHA3, CIB1, SALL1, STXBP6, MT2A, ARG2, TIGAR, STC1,
EDN3, MT1HL1, RARRES1, EPB41L4B, TBC1D9, KCNAB1, SLC30A1, JCHAIN, PHLDA1, FAS, AEN, ANPEP, PROCR, LY75, G0S2, TFPI, TENT5A, PAK1, GALNT12, RRS1, FDXR, PRPF4, CHRDL1, MAGEA6, NAT1,
MAGEA10, DCPH1, ATP1A2, SCNN1A, KCNJ16, CREM, TRIM22, PDGFC, PLIN1, CAV2, S100A4, ADIPOQ, TNC, MAGEA12, CDA, SIK1, IGF2BP3, LSM1, SMS, ARMCX2, SSX1, SERPINE1, PARP12, MT1E, ALDH1A3,
WASHC4, ELK3, PUDP, LAMB1, HIGD1A, LCN2, ADRB2, TKTL1, COL4A5, SERPINB2, ACTG2, ANXA1, MX2, ZNF91, LRRC17, PLIN2, REG1B, ALB, TBC1D2, ISG20

Down-regulated or lower (243):
SLC1A3, LYN, SREBF1, HSPA1A, ATF4, TXNIP, PENK, SLC15A2, PRMT1, OTUB1, FASN, ZFP36, TLE4, FGR, DHCR24, SPINK2, PUF60, CYB5A, XRCC6, PRKCQ, ENPP1, SRC, GZMH, ABCC4, ASF1B,
VCAM1, HMGN5, MOXD1, MAP7, MBP, POLDIP3, GJA1, TRIB1, NDRG4, XYLT1, CASP2, DHFR, PTGDR, NRCAM, E2F2, ATAD2, RBM39, NRN1, AUTS2, HSP90AA1, NSG1, STEAP4, GABRP, CST7, PIK3R1,
EIF2S3, COMP, STAR, GUCY1A1, AMACR, LAPTM4B, KLK5, CD34, HOPX, APOC1, CD1E, DDAH1, ADAP1, SLC38A2, TSPYL5, BMP4, PRPS1, RBM8A, EIF3D, CDH11, NOP53, NRGN, KCNN4, KCNE4, EFNB2,
SIDT1, PMP22, CYC1, KLHDC3, TSPAN8, CD84, RNASE1, FXYD6, DNAJA3, ATP11B, QPCT, ARPC4, ITPR1, CDC45, DNAJB1, MMP7, CX3CR1, ANKRD10, GAL, PRF1, FOXC1, THY1, HNRNPL, NPIPA1, DCLK1,
RAD21, SFRP4, HMGCS2, DPP4, HLA-DQA1, EIF3E, TIPRL, CYBB, DERL1, HERPUD1, NEIL3, MMP13, GNLY, SOX9, MIA, MAP3K5, RIMS3, FRY, TRIM16, BAALC, TNIK, IGFBP2, CRISP3, TRIB2, KCNN2,
OXR1, PSMC3, EPHA4, AMIGO2, RANGAP1, COMT, YBX3, IL20RA, SFTPA2, MEF2C, FLOT1, MFAP3L, ALDH2, EHF, GPAA1, BCL11A, CNTN1, MAMLD1, LY6E, APOD, CALML5, STMN2, CSNK1A1, MYO1F, CTSO,
GTF2I, TFF2, NPR3, MICAL2, CCL8, CANX, DNAJC7, PAQR6, ASCL1, KLF13, AIF1, PLA2G4C, COLEC11, EIF3H, CHI3L1, BEX3, COPS7A, EGR3, MNDA, THEM6, RUNX1, PPL, DEPP1, BANF1, GLO1,
PLAGL1, NDRG1, AQP1, CTSE, SNTB1, TRAPPC3, BIN1, NUSAP1, ID4, FABP7, STIP1, NFAT5, IRS2, CTNNB1, TBX2, CD200, CNNM3, ME1, RET, IKZF1, NBPF10, TARP, DSC2, SERPINB5, MYB,
LTF, CDT1, MGRN1, KLRK1, RNPS1, HMGB2, COXFA4L2, YWHAE, COL10A1, GNB1, LGR5, MCM5, ADO, RFC5, ADAM28, CCT4, DLK1, ARG1, ATXN10, EEF1D, NR1H3, NPY, HSPA8, HS3ST2, CHRM3,
HPGD, POPDC3, TRAF5, MYBPC1, PDE4DIP, NPIPB3, REEP1, DPYSL3, EPYC, NDRG2, GMPR, GGA1, SMYD3, TUBB4A, PTPRE, TRMT2B, ANOS1, SIKE1
